Gene set: Larotrectinib sulfate_LOX-IMVI
Species: Homo sapiens
Database: Harmonizome dataset Tahoe Therapeutics Tahoe 100M Perturbation Atlas
Description: Larotrectinib sulfate perturbation in LOX-IMVI cell line (Tahoe Therapeutics)
Set type: drug perturbation
Association: gene-drug perturbation associations by differential expression of gene following drug perturbation
Measurement: gene expression by RNA-seq

Increased expression (100):
- CD109 (CD109 molecule)
- TRIO (trio Rho guanine nucleotide exchange factor)
- FMNL2 (formin like 2)
- MMP12 (matrix metallopeptidase 12)
- LSAMP (limbic system associated membrane protein)
- FOXP1 (forkhead box P1)
- HNRNPA1 (heterogeneous nuclear ribonucleoprotein A1)
- AKAP12 (A-kinase anchoring protein 12)
- PBX3 (PBX homeobox 3)
- DST (dystonin)
- KDM3A (lysine demethylase 3A)
- SPAG9 (sperm associated antigen 9)
- UBA6 (ubiquitin like modifier activating enzyme 6)
- KLF7 (KLF transcription factor 7)
- NALF1 (NALCN channel auxiliary factor 1)
- SLC2A3 (solute carrier family 2 member 3)
- MYO10 (myosin X)
- ELL2 (elongation factor for RNA polymerase II 2)
- GBE1 (1,4-alpha-glucan branching enzyme 1)
- NPM1 (nucleophosmin 1)
- ABCA1 (ATP binding cassette subfamily A member 1)
- P4HA1 (prolyl 4-hydroxylase subunit alpha 1)
- PPP3CA (protein phosphatase 3 catalytic subunit alpha)
- PTK2 (protein tyrosine kinase 2)
- FNIP1 (folliculin interacting protein 1)
- RUNX1 (RUNX family transcription factor 1)
- PPP1R15A (protein phosphatase 1 regulatory subunit 15A)
- PLOD2 (procollagen-lysine,2-oxoglutarate 5-dioxygenase 2)
- ETS1 (ETS proto-oncogene 1, transcription factor)
- FNDC3B (fibronectin type III domain containing 3B)
- KTN1 (kinectin 1)
- KCNMA1 (potassium calcium-activated channel subfamily M alpha 1)
- MYH9 (myosin heavy chain 9)
- JARID2 (jumonji and AT-rich interaction domain containing 2)
- HSPA8 (heat shock protein family A (Hsp70) member 8)
- MED13L (mediator complex subunit 13L)
- ANO6 (anoctamin 6)
- ZNF292 (zinc finger protein 292)
- RB1CC1 (RB1 inducible coiled-coil 1)
- UBR5 (ubiquitin protein ligase E3 component n-recognin 5)
- NCKAP1 (NCK associated protein 1)
- GNAQ (G protein subunit alpha q)
- ERRFI1 (ERBB receptor feedback inhibitor 1)
- ENKUR (enkurin, TRPC channel interacting protein)
- ZMYM2 (zinc finger MYM-type containing 2)
- HIVEP2 (HIVEP zinc finger 2)
- MXI1 (MAX interactor 1, dimerization protein)
- MCTP1 (multiple C2 and transmembrane domain containing 1)
- EIF4B (eukaryotic translation initiation factor 4B)
- EPB41L2 (erythrocyte membrane protein band 4.1 like 2)
- KMT2C (lysine methyltransferase 2C)
- EIF3A (eukaryotic translation initiation factor 3 subunit A)
- NDRG1 (N-myc downstream regulated 1)
- ADAM19 (ADAM metallopeptidase domain 19)
- SRRM2 (serine/arginine repetitive matrix 2)
- FLNA (filamin A)
- ATXN1 (ataxin 1)
- ITGA2 (integrin subunit alpha 2)
- SIPA1L1 (signal induced proliferation associated 1 like 1)
- CASC3 (CASC3 exon junction complex subunit)
- OGA (O-GlcNAcase)
- HNRNPU (heterogeneous nuclear ribonucleoprotein U)
- LUC7L3 (LUC7 like 3 pre-mRNA splicing factor)
- DYRK1A (dual specificity tyrosine phosphorylation regulated kinase 1A)
- HDAC9 (histone deacetylase 9)
- EFR3A (EFR3 homolog A)
- SKIL (SKI like proto-oncogene)
- FRMD6 (FERM domain containing 6)
- MAP3K2 (mitogen-activated protein kinase kinase kinase 2)
- RASSF8 (Ras association domain family member 8)
- HOOK2 (hook microtubule tethering protein 2)
- SMAP1 (small ArfGAP 1)
- HNRNPA2B1 (heterogeneous nuclear ribonucleoprotein A2/B1)
- ERO1A (endoplasmic reticulum oxidoreductase 1 alpha)
- PICALM (phosphatidylinositol binding clathrin assembly protein)
- NAP1L1 (nucleosome assembly protein 1 like 1)
- NEK7 (NIMA related kinase 7)
- CDK19 (cyclin dependent kinase 19)
- MAP2K1 (mitogen-activated protein kinase kinase 1)
- SPRED1 (sprouty related EVH1 domain containing 1)
- BMPR2 (bone morphogenetic protein receptor type 2)
- AKT3 (AKT serine/threonine kinase 3)
- MBOAT2 (membrane bound glycerophospholipid O-acyltransferase 2)
- WAC (WW domain containing adaptor with coiled-coil)
- RND3 (Rho family GTPase 3)
- NKTR (natural killer cell triggering receptor)
- NRP2 (neuropilin 2)
- OGT (O-linked N-acetylglucosamine (GlcNAc) transferase)
- INHBA (inhibin subunit beta A)
- TM4SF19 (transmembrane 4 L six family member 19)
- CORO1C (coronin 1C)
- ARHGAP21 (Rho GTPase activating protein 21)
- LAMB1 (laminin subunit beta 1)
- CCNY (cyclin Y)
- AFDN (afadin, adherens junction formation factor)
- SERINC1 (serine incorporator 1)
- PCBP2 (poly(rC) binding protein 2)
- RPL7 (ribosomal protein L7)
- JMJD1C (jumonji domain containing 1C)
- YTHDC1 (YTH N6-methyladenosine RNA binding protein C1)

Decreased expression (100):
GAPDH, TMSB10, HSP90B1, HSP90AA1, EXT1, ACTG1, EGR1, SLC8A1, NEDD4L, NABP1, VIM, SAMD3, VCL, RPS6, PHACTR1, LOC112694756, RPLP1, ASPH, CALM1, HSPA5, MT2A, TPT1, RPL35A, INTS6, PTCHD4,
KIAA1217, FTL, ABL2, SMURF2, HMGA1, ANK3, STC1, ALCAM, CDH13, KYNU, RPLP0, PTMA, RPS24, PKM, PTPRG, CDK6, VDAC1, RPL8, PHLDA1, RPS19, RPS13, TM4SF1, CFAP251, RPS8, SERPINE1,
ZNF804A, PTPRD, POTEF, MAP3K20, LDHA, RPS20, RPS25, ERBIN, WNT2B, RPL23, BPTF, ZSWIM6, ENO1, RPLP2, ARPC2, ARHGAP18, P4HB, WWC1, DDAH1, BRIP1, SRGAP1, PFN1, PDIA3, YBX1, TMPRSS15,
IMMP2L, NTM, SASH1, TLE4, TPI1, ACTR2, ASTN2, RPS15, KCNQ3, MSR1, CAVIN1, RPS23, RFX8, PPP1R10, PABPC1, RPL34, RPS5, C2CD2, CSMD3, RPS27A, DIAPH2, AHNAK, TXNRD1, RPL27A, RPL30
